Organism: Homo sapiens
Source: Enrichr library LINCS L1000 Chem Pert
Set type: genes differentially expressed after treatment with a drug or compound
Resource: https://clue.io/

Up-regulated or higher (61):
A2M, ADAMDEC1, AKR1C1, AMIGO2, AQP9, BEX1, C3AR1, C4BPA, CD24, CD59, CLU, CXCR4, DLK1, DNAJC6, DUSP1, EIF5A, EPCAM, EREG, FOS, FYB1, GREM1, HOPX, IGFBP7, IGLL3P, IL1R2,
KRT7, KRT8, LAPTM5, LMO2, LYZ, MAGEA12, MAGEA3, MT1E, MT1F, MT1G, MT1H, MT1HL1, MT1M, PLAAT3, PON2, PRDX2, PTPRN2, RGS1, RGS4, RGS5, RHOB, SAMSN1, SCD5, SCG5, SEL1L3,
SERPINA1, SLC20A1, STIMATE, TESC, TLR4, TOB1, TRPS1, TSC22D1, TSPAN13, TSPAN8, VNN1

Down-regulated or lower (27):
ASS1, BCAM, CASP10, CAV1, CDKN2C, CREB1, CYP1B1, EFEMP1, FAT2, FBLN1, FRZB, FXYD6, GAS1, HBB, HMGB1, KIF14, KLK11, KRT14, LOX, NUPR1, PEG10, PLAU, RPS5, S100A2, SERPINE1,
STC2, TGFBI

Gene set: LJP009 PC3 24H-PF 573228-3.33
